Organism: Homo sapiens
Source: Harmonizome dataset Tahoe Therapeutics Tahoe 100M Perturbation Atlas
Set type: drug perturbation
Association: gene-drug perturbation associations by differential expression of gene following drug perturbation
Measurement: gene expression by RNA-seq

Increased expression (100):
TRIO, CXCL8, ZSWIM6, NDRG1, ABL2, CRIM1, FTH1, HIVEP2, FAM13A, RNF145, FOSB, HILPDA, AKAP12, ERO1A, RICTOR, FOS, STC2, ARIH1, GRB10, GPRC5A, LMNA, TBC1D8, NPM1, SLC2A3, GALNT2,
P4HB, VEGFA, CAPZA2, INTS6, MBNL1, RBPJ, HMGA2, HSP90AA1, PTK2, ATP2B1, SOX9, APLP2, HERC4, SPTBN1, DUSP10, EPS8, FXR1, SLC5A3, CTBP2, SMAD3, RASAL2, APBB2, FOSL1, TCIM, RYBP,
NPTN, ERRFI1, SUCO, AKAP13, RAB8B, TTC3, MAP4K5, GFPT1, MYOF, SLC35F3, LYST, RPL28, FMNL2, NFATC2, LOXL2, TIPARP, SSBP2, CTNNA1, FBXO11, PPP1R15A, NFKB1, MYADM, SHB, LIMCH1, PPFIBP1,
MCL1, ATF3, FAT1, SAMD4A, PLEKHA5, FLNB, RND3, SGMS2, CADM1, EXT1, JUN, AGPAT4, BHLHE40, MGAT5, MTMR3, NEDD4L, PSMD14, ELL2, KCNMA1, MRTFA, IRS2, PELI1, NR4A3, DNM1L, FERMT2

Decreased expression (100):
PTGS2 CYP1B1 FN1 OSMR HIF1A PTMA HLA-B ITGA1 SQSTM1 ITGA2 VIM TPT1 NAMPT TMSB10 NRP1 IFI16 ZC3HAV1 ZMYND8 CANX HNRNPH1 ETV1 SMOX RRBP1 SYT1 GLIS3
STAT1 B4GALT5 ABCA1 MBD5 ETV6 FAF2 S100A6 NPC1 OGA FOXP1 SOS1 TOP1 RTN4 RPL35A RPS24 TMEM165 ADD3 TPM4 PELO FAM20C TMSB4X RPS6 HS2ST1 ARL6IP1 EFNA5
PABPC1 NIPBL SOX4 TAS2R14 ZBTB20 MCTP2 TM9SF3 ARPC2 CAB39 IFI27 KLHL5 ACSL4 RPL9 IER3 ACBD3 PDE4D RPLP0 TPR MT2A ACTG1 CDCP1 AOPEP FTL HNRNPA2B1 GCC2
NUCKS1 RPLP2 MKI67 HPCAL1 IL6ST CDC27 FRY RPL23 RBM47 RPL37A RPL34 DDX5 RUNX2 PTPN12 TMEM131 CD44 BPTF EPN2 AHR WDR26 HDLBP ITGB5 UQCRB DLG1 RPL12

Set: Acetohexamide_SW 900
Acetohexamide perturbation in SW 900 cell line (Tahoe Therapeutics)
